Gene set: CPC008 HEPG2 6H-BRD-K06436323-10.0
Species: Homo sapiens
Database: Enrichr library LINCS L1000 Chem Pert
Set type: genes differentially expressed after treatment with a drug or compound
Resource: https://clue.io/

Up-regulated or higher (53):
- ADSS2 (adenylosuccinate synthase 2)
- AHNAK (AHNAK nucleoprotein)
- AKR1C3 (aldo-keto reductase family 1 member C3)
- AOX1 (aldehyde oxidase 1)
- APMAP (adipocyte plasma membrane associated protein)
- ASXL2 (ASXL transcriptional regulator 2)
- ATP2B2 (ATPase plasma membrane Ca2+ transporting 2)
- AURKA (aurora kinase A)
- B4GALT4 (beta-1,4-galactosyltransferase 4)
- BTD (biotinidase)
- CAPZA2 (capping actin protein of muscle Z-line subunit alpha 2)
- CASKIN2 (CASK interacting protein 2)
- CCL7 (C-C motif chemokine ligand 7)
- CCNC (cyclin C)
- CDC14B (cell division cycle 14B)
- CHML (CHM like Rab escort protein)
- CHPF2 (chondroitin polymerizing factor 2)
- CIAO3 (cytosolic iron-sulfur assembly component 3)
- CLN3 (CLN3 lysosomal/endosomal transmembrane protein, battenin)
- CMTM6 (CKLF like MARVEL transmembrane domain containing 6)
- DNAI2 (dynein axonemal intermediate chain 2)
- DNASE1L1 (deoxyribonuclease 1 like 1)
- DPY19L4 (dpy-19 like 4)
- DTNA (dystrobrevin alpha)
- EBF2 (EBF transcription factor 2)
- ELAVL1 (ELAV like RNA binding protein 1)
- EPS15 (epidermal growth factor receptor pathway substrate 15)
- GCNT2 (glucosaminyl (N-acetyl) transferase 2 (I blood group))
- HAVCR1 (hepatitis A virus cellular receptor 1)
- HEATR1 (HEAT repeat containing 1)
- HEBP1 (heme binding protein 1)
- HLF (HLF transcription factor, PAR bZIP family member)
- HLTF (helicase like transcription factor)
- HOXA11 (homeobox A11)
- ICAM2 (intercellular adhesion molecule 2)
- IFNA2 (interferon alpha 2)
- IFT20 (intraflagellar transport 20)
- ITGA2B (integrin subunit alpha 2b)
- LOC100508797
- LOC220594
- NABP1 (nucleic acid binding protein 1)
- NALF2 (NALCN channel auxiliary factor 2)
- NR0B1 (nuclear receptor subfamily 0 group B member 1)
- NR0B2 (nuclear receptor subfamily 0 group B member 2)
- NUP42 (nucleoporin 42)
- OPLAH (5-oxoprolinase, ATP-hydrolysing)
- PGRMC1 (progesterone receptor membrane component 1)
- PPP1R26 (protein phosphatase 1 regulatory subunit 26)
- RAB11B (RAB11B, member RAS oncogene family)
- RAD50 (RAD50 double strand break repair protein)
- RTF2 (replication termination factor 2)
- TMX1 (thioredoxin related transmembrane protein 1)
- XYLB (xylulokinase)

Down-regulated or lower (65):
MARS1, COL4A3, GATA3, COG7, KCNJ5, FAM13A, HNRNPH3, CAPZB, CREBZF, JADE2, TFDP1, ADNP, ADCY9, IPPK, GRIN1, ACTB, DNAJC16, BTF3P11, ACAT1, WASHC4, TRIB3, PPP1R17, DBP, ARHGAP33, DNAI1,
IL1B, CFAP68, BABAM2, ITIH4, HK1, CUL4B, XPNPEP3, TRIB1, RAD9A, ITGBL1, ZNF821, ST7, ACTG1, HBB, FER, EIF5A, EPB41L1, ALG12, NAV2, CYBB, CLEC7A, ABR, CAMSAP2, JPT2, CYP2C9,
CDC14A, CD33, FOXF1, SLC25A13, NPRL2, MTCL1, ARHGAP32, DDR2, ETFB, PWP1, DIRAS3, COPE, CASP3, PPOX, CCDC15
